CPC001 VCAP 6H-zuclopenthixol hydrochloride-10.0
Homo sapiens, Enrichr library LINCS L1000 Chem Pert

Set type: genes differentially expressed after treatment with a drug or compound
Resource: https://clue.io/

Up-regulated or higher (15):
ARHGAP12, BATF, CACYBP, CBFA2T2, CPOX, DSG2, DTNA, EP400, FBXO9, HAVCR1, KNG1, NAXD, NOTCH1, PCMT1, TBC1D1

Down-regulated or lower (15):
- APBA1 (amyloid beta precursor protein binding family A member 1)
- APOC4 (apolipoprotein C4)
- ASGR2 (asialoglycoprotein receptor 2)
- BMP10 (bone morphogenetic protein 10)
- C1orf35 (chromosome 1 open reading frame 35)
- CDT1 (chromatin licensing and DNA replication factor 1)
- DHRS9 (dehydrogenase/reductase 9)
- EPOR (erythropoietin receptor)
- FAM149B1 (family with sequence similarity 149 member B1)
- IGFBP1 (insulin like growth factor binding protein 1)
- LRP10 (LDL receptor related protein 10)
- NPEPL1 (aminopeptidase like 1)
- PKLR (pyruvate kinase L/R)
- RPA1 (replication protein A1)
- RREB1 (ras responsive element binding protein 1)
